Organism: Mus musculus
Source: Enrichr library Drug Perturbations from GEO
Set type: genes differentially expressed after treatment with a drug or compound
Resource: http://www.ncbi.nlm.nih.gov/geo/

Up-regulated or higher (296):
Insig2, Abca8a, Dbi, Gsta3, Laptm4a, Uqcr10, Phyh, Chchd10, H2-D1, Ugt2b5, Rps24, Gsk3a, Rpl4, Upb1, Rps11, Sgk1, Srsf5, Cat, Rnf149, Ifitm2, Hpd, Cox7a2, Cnbp, Tsc22d1, Ugt2b34,
LOC630855, Lap3, Pid1, Cd164, Apoa1, Cox6b1, Agxt, Polr2i, Cyb5b, Agpat2, Fmo5, Tat, Ugt1a10, Dhrs3, Aadac, Ugt2b35, Ndufc2, H2bc4, Rpl32, Lipa, Aldh1a1, Cfi, Elovl2, Tubb2a, Got1,
Hamp, Azgp1, Hba-a2, Coxfa4, Rpl38, Slc25a3, Fga, Fth1, Rps27a, Rpl17-ps10, Maob, Ppdpf, Angptl3, Pcbp1, Ces1c, Btg1, Inmt, Tpt1, Glud1, Ces1g, Cyp2c50, Atp5mf, Tmem150a, Ptprf, Krt8,
Apoh, Nr0b2, Ephx2, Ly6e, Osgin1, Ppp1r3c, Aqp8, Slc22a7, Tmem176b, Lect2, Phlda1, Saa1, Atp5f1b, Rps29, Agmat, Rps7, Cd302, C6, Cyp2c54, Cdo1, Gnmt, C8b, Nrn1, Ppia, Hp,
Fdps, Ppa1, Mettl9, Haao, C8a, Snrpd2, Slc25a16, Rsrp1, Lamtor1, Elovl3, Abcb6, Mug1, Proc, Gulo, Serpind1, Id3, Rarres2, Dusp1, AI195470, Tmsb4x, Mid1ip1, Cyp26a1, Uqcrb, Cyp2d9, Cyp2c70,
Hsd3b7, Glo1, Lgalsl, Saraf, Rpl27a, Slc27a5, Hrg, Ces3b, Rpl36al, Rpl36a, H3f5, Cox19, Hpx, Atp5po, Leap2, Dcaf11, Pgrmc1, Galt, Psmd8, Cyb5a, Cyp2f2, Lgals9, Cs, Cxcl1, Ctsh, Irs1,
Tmt1b, Rps16-ps2, Fbp1, H2bc13, Sucnr1, Tecr, Cth, Gm12481, Rnf125, Agxt2, LOC100048552, Gm10221, Ptms, Dcxr, Cers2, Rpl39-ps1, Cox6c, Nop10, C1s1, Pnp, 1200015M12Rik, Cfl1, Gpld1, Mreg, Cyb5r3,
Gldc, Cdc50b, Ndufa5, Asl, Ces1f, Hhex, Serpina3m, Gm12191, Ctsl, Ces1d, Bhmt, Akr1c14, H2-T23, Sdc1, Spp1, C9, Sfxn1, F13b, Wfdc21, Atox1, Ndrg2, Urah, Cyp4v3, Ambp, Ndufs8,
Anapc13, Cfhr1, Srebf1, Tmbim6, Coq8a, Anxa5, Cyp8b1, Hmgcs1, Hgd, Cps1, Atp5f1c, Rpl17-ps9, Rpl37a, Ei24, Grhpr, Sult1a1, Rpl37rt, LOC100503721, Saa2, Pemt, Kxd1, Mdh1, Aldh8a1, Akr1d1, Psmb2,
Acly, Lypla1, Pon1, Acsl5, Tuba4a, Copz1, Ugt2b1, Abcg2, Reep6, Serpinc1, Rps27l, Tmem176a, Fasn, Clu, Orm1, Gls2, Fah, Rps2, H2-K1, Rpl28, Selenbp1, Gstp1, Serpina1c, Hint1, Serpina3n,
Gstm1, Cycs, Cyp3a11, S100a10, Gstm6, Acox2, Nherf1, Atp5mj, LOC100048884, Gpam, P4hb, Stra6l, Hc, Krt18, A130040M12Rik, C1rb, Ahcy, Ass1, Hamp2, Sigmar1, Hadh, Cfh, Mpeg1, Gpx4, Lamp2,
Tars1, Alad, Psme1, Gm8225, Serping1, G6pc1, Cox6a1, Pcbd1, Aldh6a1, Hibadh, Mug3-ps, Mdh2, Rnaset2b, B2m, Slc38a4, Clpx, Rpl18a, Slc47a1, Ttpa, Acat2

Down-regulated or lower (302):
1200016E24RIK 1810055G02Rik 3930401B19Rik Aamp Abcb11 Abcb4 Abcd3 Acad11 Acadvl Acat1 Acsl1 Acsm1 Actb Adh4 Adipor2 Adtrp Ahsa2 Ahsg Akr1c6 Alas1 Alb Aldh1a7 Aldob Amacr Angptl4
Angptl8 Aox3 Apcs Apoa2 Apoa4 Apoa5 Apob Apoc2 Apoc3 Apoc4 Apoe Apon Aqp9 Arpc2 Arrdc3 Asgr1 Aspg Atf5 Atp5f1a Atp5f1d Atp5mk Atp6v0c BC052688 Bdh1 Bhlhe40
Bkgd Bnip3 Bud31 C1qbp C3 C4bp C8g Cacybp Ccs Cct5 Cebpa Cebpb Cela1 Ces2c Chchd2 Chordc1 Ciao1 Cmpk1 Comt Cox4i1 Cp Creb3l3 Creld2 Cyp2a5 Cyp2c29
Cyp2c38 Cyp2c39 Cyp2e1 Cyp2j5 Cyp4a10 Cyp4a12a Cyp7b1 Dbp Decr2 Depp1 Dgat2 Dhdh Crp Dnaja1 Dnajb1 Dnajb9 Ece1 Eci1 Eci2 Eef2 Eif1 Eif3i Eif4a2 Elovl5 Eno1b
Etfb Evi5 F9 Fabp1 Fdx1 Fgb Fgf21 Fgg Fgl1 Fmo1 Fn1 Ftl1 Ftl2-ps G0s2 Gabarapl1 Gclc Rgs16 Ggact Ghr Gjb2 Glyat Gm16374 GM19558 Gm2788 Gm3150
Gm4076 Gm5805 Gm6402 Gpx1 Grpel1 Gucd1 Gys2 H2ac23 Hacl1 Hagh Hao1 Hax1 Hectd1 Herpud1 Hmgcs2 Hnf4a Hnrnpab Hsd11b1 Hsd17b12 Hsd17b4 Hsd17b6 Hsd3b5 Hsp90aa1 Hsp90ab1 Hspa1b
Hspa5 Hspa8 Hspd1 Hsph1 Imp3 Igfbp4 Iigp1 Inhca Iqgap2 Itih2 Keg1 Khk Klf10 Klf15 Klf9 Klkb1 Kmo Kyat3 Lgals8 Lifr Lipc Lpin2 Manf Gckr Mat1a
Mbl1 Mbl2 Mgll Mmd Mgat2 Morf4l1 Mrpl12 Mtarc1 Mup10 Mup2 Mup3 Mup7 Nat8f2 Ndufa1 Ndufa10 Ndufa12 Ndufa13 Ndufa8 Ndufb11 Npm1 Nr1d2 Nudt7 Oaz1-ps Obp2a Pabpc1
Pafah2 Pah Paip2 Pank1 Paqr9 Pbld1 Pdcd5 Pebp1 Phaf1 Pigr Pim3 Plcxd2 Plekhf1 Plg Plin2 Plpp3 Pnpla7 Ppara Prdx3 Prkd3 Psma5 Psmc3 Ptges3 Ptma Qdpr
Rab5a Rab5c Rarres1 Rcl1 Rdh9 Retsat Rgn Rnase4 Rpl13a Rpl14-ps1 Rpl22l1 Rpl3 Rpl41 Rpl6 Rpl9 Rplp0 Rps10 Rps14 Rps15 Rps19 Rps23 Rps25 Rps26 Rps3a1 Rps6-ps4
Scd1 Sdc4 Sec14l2 Sec23a Sec24d Sec61g Selenop Selenos Serpina10 Serpina1a Serpina1b Serpina3k Serpina4-ps1 Sgk2 Sirt3 Slc10a1 Slc17a3 Slc22a1 Slc25a20 Slc25a30 Slc25a47 Slc27a2 Slc2a2 Slc37a4 Slc40a1
Slco1b2 Snhg8 Snx3 St3gal5 Stbd1 Sult2a8 Taldo1 Me1 Tfb2m Tma7 Tnfaip8l1 Tpp1 Trf Txnip Ubb-ps Ubc Ubl3 Ubxn4 Ugt2b36 Uox Uqcr11 Uqcrc2 Uqcrfs1 Vcp Vdac2
Xbp1 Zfp36l1

Gene list: quercetin DB04216 mouse GSE38136 sample 3436
Study: GSE38136
